# CPC009 HEPG2 6H-BRD-K92981876-10.0

Organism: Homo sapiens
Source: Enrichr library LINCS L1000 Chem Pert
Set type: genes differentially expressed after treatment with a drug or compound
Resource: https://clue.io/

Up-regulated or higher (41):
ABL1, ABR, AGPAT5, AP1S2, APLNR, ATF7IP, ATXN10, BIRC3, BRD4, CA3, CALCRL, CCR1, COL4A3, CYP2A7P1, CYP2E1, DSG2, DTNA, DUSP1, ECPAS, FZD9, HAB1, HNRNPUL1, KIAA0319L, KIF18B, NMT1,
P3H2, PSEN2, PVR, PYCR1, QKI, RNF19A, TCF20, ZNF232, ZNF512B, ZNF629, ZNF93, ZNHIT1, ZRSR2, ZSCAN12, ZYX, ZZEF1

Down-regulated or lower (64):
- SRC (SRC proto-oncogene, non-receptor tyrosine kinase)
- SLC5A6 (solute carrier family 5 member 6)
- LDB3 (LIM domain binding 3)
- REEP4 (receptor accessory protein 4)
- REX1BD (required for excision 1-B domain containing)
- RPL31 (ribosomal protein L31)
- PKLR (pyruvate kinase L/R)
- FBXW4 (F-box and WD repeat domain containing 4)
- RFPL2 (ret finger protein like 2)
- PPP4C (protein phosphatase 4 catalytic subunit)
- ERC2 (ELKS/RAB6-interacting/CAST family member 2)
- HLF (HLF transcription factor, PAR bZIP family member)
- BAIAP2 (BAR/IMD domain containing adaptor protein 2)
- PLP1 (proteolipid protein 1)
- PLXNA1 (plexin A1)
- CHGA (chromogranin A)
- KIF5C (kinesin family member 5C)
- TBC1D1 (TBC1 domain family member 1)
- SPINK2 (serine peptidase inhibitor Kazal type 2)
- PLS3 (plastin 3)
- NALF2 (NALCN channel auxiliary factor 2)
- CTRB2 (chymotrypsinogen B2)
- DPF2 (double PHD fingers 2)
- HLTF (helicase like transcription factor)
- ADAR (adenosine deaminase RNA specific)
- TMEM230 (transmembrane protein 230)
- HDAC6 (histone deacetylase 6)
- RREB1 (ras responsive element binding protein 1)
- SOX11 (SRY-box transcription factor 11)
- IL13RA1 (interleukin 13 receptor subunit alpha 1)
- SLC3A2 (solute carrier family 3 member 2)
- ZC3H7B (zinc finger CCCH-type containing 7B)
- CLTB (clathrin light chain B)
- IKBKE (inhibitor of nuclear factor kappa B kinase subunit epsilon)
- RGS5 (regulator of G protein signaling 5)
- RNASEH2A (ribonuclease H2 subunit A)
- RPL18 (ribosomal protein L18)
- EDA2R (ectodysplasin A2 receptor)
- SH3BP5 (SH3 domain binding protein 5)
- JPT2 (Jupiter microtubule associated homolog 2)
- RPA1 (replication protein A1)
- CDC14B (cell division cycle 14B)
- RFX1 (regulatory factor X1)
- PLSCR2 (phospholipid scramblase 2)
- ABLIM1 (actin binding LIM protein 1)
- NOP14-AS1 (NOP14 antisense RNA 1)
- DLG1 (discs large MAGUK scaffold protein 1)
- BMP8A (bone morphogenetic protein 8a)
- NPEPL1 (aminopeptidase like 1)
- ENPP1 (ectonucleotide pyrophosphatase/phosphodiesterase 1)
- BBIP1 (BBSome interacting protein 1)
- ATP5MJ (ATP synthase membrane subunit j)
- SSTR3 (somatostatin receptor 3)
- SGCB (sarcoglycan beta)
- SLC29A1 (solute carrier family 29 member 1 (Augustine blood group))
- PODXL (podocalyxin like)
- SLC38A7 (solute carrier family 38 member 7)
- AASS (aminoadipate-semialdehyde synthase)
- CACNA1I (calcium voltage-gated channel subunit alpha1 I)
- SERPINB13 (serpin family B member 13)
- AP1M2 (adaptor related protein complex 1 subunit mu 2)
- CARMIL1 (capping protein regulator and myosin 1 linker 1)
- SLC22A1 (solute carrier family 22 member 1)
- HTR5A (5-hydroxytryptamine receptor 5A)
